Organism: Homo sapiens
Source: DSigDB
Evidence: expression signature from Connectivity Map microarrays

Down in HL60 cells (1):
CCR2

Up in HL60 cells (2):
HSPA1A, HSPA1B

Down in MCF7 cells (11):
ACBD3, BLTP2, CEP350, ENC1, HIPK1, NPM3, SECISBP2L, SLC16A3, TRA2A, TRAF4, WASL

Down in PC3 cells (1):
CTSZ

Up in PC3 cells (1):
RCC1

Compound: flutamide
